Organism: Homo sapiens
Source: Harmonizome dataset Tahoe Therapeutics Tahoe 100M Perturbation Atlas
Set type: drug perturbation
Association: gene-drug perturbation associations by differential expression of gene following drug perturbation
Measurement: gene expression by RNA-seq

Increased expression (100):
- DCBLD2 (discoidin, CUB and LCCL domain containing 2)
- NAV1 (neuron navigator 1)
- ADAMTS6 (ADAM metallopeptidase with thrombospondin type 1 motif 6)
- TRIO (trio Rho guanine nucleotide exchange factor)
- PODXL (podocalyxin like)
- CDH13 (cadherin 13)
- SLC39A11 (solute carrier family 39 member 11)
- COL5A1 (collagen type V alpha 1 chain)
- GLIS3 (GLIS family zinc finger 3)
- KCNQ5 (potassium voltage-gated channel subfamily Q member 5)
- AHNAK (AHNAK nucleoprotein)
- EGFR (epidermal growth factor receptor)
- RABGEF1 (RAB guanine nucleotide exchange factor 1)
- ZBTB20 (zinc finger and BTB domain containing 20)
- WWTR1 (WW domain containing transcription regulator 1)
- RASAL2 (RAS protein activator like 2)
- EFNA5 (ephrin A5)
- FRMD4A (FERM domain containing 4A)
- LAMC1 (laminin subunit gamma 1)
- HERC4 (HECT and RLD domain containing E3 ubiquitin protein ligase 4)
- MBD5 (methyl-CpG binding domain protein 5)
- VEGFC (vascular endothelial growth factor C)
- SMYD3 (SET and MYND domain containing 3)
- MAP4K4 (mitogen-activated protein kinase kinase kinase kinase 4)
- DST (dystonin)
- TRPC1 (transient receptor potential cation channel subfamily C member 1)
- MACF1 (microtubule actin crosslinking factor 1)
- PBX3 (PBX homeobox 3)
- CDK13 (cyclin dependent kinase 13)
- HIVEP3 (HIVEP zinc finger 3)
- CDC42BPA (CDC42 binding protein kinase alpha)
- AUTS2 (activator of transcription and developmental regulator AUTS2)
- SEMA5A (semaphorin 5A)
- PSD3 (pleckstrin and Sec7 domain containing 3)
- DCLK2 (doublecortin like kinase 2)
- VCL (vinculin)
- DIP2C (DIP2 acetate--CoA ligase C (putative))
- EXT1 (exostosin glycosyltransferase 1)
- ZC3HAV1 (zinc finger CCCH-type containing, antiviral 1)
- SIPA1L3 (signal induced proliferation associated 1 like 3)
- DOCK5 (dedicator of cytokinesis 5)
- NEK7 (NIMA related kinase 7)
- CD59 (CD59 molecule (CD59 blood group))
- LPP (LIM domain containing preferred translocation partner in lipoma)
- MYOF (myoferlin)
- CACNA2D3 (calcium voltage-gated channel auxiliary subunit alpha2delta 3)
- INTS6 (integrator complex subunit 6)
- ANKRD36 (ankyrin repeat domain 36)
- ABI3BP (ABI family member 3 binding protein)
- HDAC9 (histone deacetylase 9)
- CYTH3 (cytohesin 3)
- PLAT (plasminogen activator, tissue type)
- TFPI (tissue factor pathway inhibitor)
- RABGAP1L (RAB GTPase activating protein 1 like)
- OR51B5 (olfactory receptor family 51 subfamily B member 5)
- RAI14 (retinoic acid induced 14)
- IPO9 (importin 9)
- PPFIBP1 (PPFIB scaffold protein 1)
- GOLGB1 (golgin B1)
- DHRSX (dehydrogenase/reductase X-linked)
- PALM2AKAP2 (PALM2 and AKAP2 fusion)
- BIRC6 (baculoviral IAP repeat containing 6)
- PRSS23 (serine protease 23)
- LRRFIP1 (LRR binding FLII interacting protein 1)
- RNF213 (ring finger protein 213)
- DGKG (diacylglycerol kinase gamma)
- PRELID2 (PRELI domain containing 2)
- ALCAM (activated leukocyte cell adhesion molecule)
- CUX1 (cut like homeobox 1)
- SAMD4A (sterile alpha motif domain containing 4A)
- FN1 (fibronectin 1)
- XKR6 (XK related 6)
- NLGN4Y (neuroligin 4 Y-linked)
- EHBP1 (EH domain binding protein 1)
- JAZF1 (JAZF zinc finger 1)
- SDCCAG8 (SHH signaling and ciliogenesis regulator SDCCAG8)
- OBSCN (obscurin, cytoskeletal calmodulin and titin-interacting RhoGEF)
- PICALM (phosphatidylinositol binding clathrin assembly protein)
- TTC17 (tetratricopeptide repeat domain 17)
- MAPKAP1 (MAPK associated protein 1)
- ADARB1 (adenosine deaminase RNA specific B1)
- CD44 (CD44 molecule (IN blood group))
- SPTAN1 (spectrin alpha, non-erythrocytic 1)
- NF1 (neurofibromin 1)
- AHNAK2 (AHNAK nucleoprotein 2)
- RNF144A (ring finger protein 144A)
- SORBS2 (sorbin and SH3 domain containing 2)
- KCNMA1 (potassium calcium-activated channel subfamily M alpha 1)
- FBXL17 (F-box and leucine rich repeat protein 17)
- UTY (ubiquitously transcribed tetratricopeptide repeat containing, Y-linked)
- FAF1 (Fas associated factor 1)
- SMG6 (SMG6 nonsense mediated mRNA decay factor)
- FAM120B (family with sequence similarity 120 member B)
- MICAL2 (microtubule associated monooxygenase, calponin and LIM domain containing 2)
- USP47 (ubiquitin specific peptidase 47)
- RPS6KA2 (ribosomal protein S6 kinase A2)
- ZNF638 (zinc finger protein 638)
- EXOC6B (exocyst complex component 6B)
- ITGA2 (integrin subunit alpha 2)
- RIPK1 (receptor interacting serine/threonine kinase 1)

Decreased expression (100):
- GAPDH (glyceraldehyde-3-phosphate dehydrogenase)
- SPARC (secreted protein acidic and cysteine rich)
- SERPINE1 (serpin family E member 1)
- TMSB10 (thymosin beta 10)
- NDRG1 (N-myc downstream regulated 1)
- HSPA5 (heat shock protein family A (Hsp70) member 5)
- MT2A (metallothionein 2A)
- VIM (vimentin)
- HSP90B1 (heat shock protein 90 beta family member 1)
- AKAP12 (A-kinase anchoring protein 12)
- UBC (ubiquitin C)
- PTMA (prothymosin alpha)
- SQSTM1 (sequestosome 1)
- HSP90AB1 (heat shock protein 90 alpha family class B member 1)
- MARCKS (myristoylated alanine rich protein kinase C substrate)
- POTEF (POTE ankyrin domain family member F)
- B2M (beta-2-microglobulin)
- LDHA (lactate dehydrogenase A)
- TPM4 (tropomyosin 4)
- SCD (stearoyl-CoA desaturase)
- CSTB (cystatin B)
- GARS1 (glycyl-tRNA synthetase 1)
- ADM (adrenomedullin)
- STC1 (stanniocalcin 1)
- TAGLN2 (transgelin 2)
- ZFP36L1 (ZFP36 like 1 zinc finger CCCH-type)
- P4HB (prolyl 4-hydroxylase subunit beta)
- SERPINE2 (serpin family E member 2)
- ERO1A (endoplasmic reticulum oxidoreductase 1 alpha)
- LOC112694756 (uncharaterized LOC112694756)
- BHLHE40 (basic helix-loop-helix family member e40)
- IGFBP3 (insulin like growth factor binding protein 3)
- FTH1 (ferritin heavy chain 1)
- PKM (pyruvate kinase M1/2)
- RTN4 (reticulon 4)
- FLNB (filamin B)
- DDIT4 (DNA damage inducible transcript 4)
- PDIA3 (protein disulfide isomerase family A member 3)
- S100A6 (S100 calcium binding protein A6)
- S100A10 (S100 calcium binding protein A10)
- FTL (ferritin light chain)
- HILPDA (hypoxia inducible lipid droplet associated)
- P4HA1 (prolyl 4-hydroxylase subunit alpha 1)
- SOX9 (SRY-box transcription factor 9)
- COL1A2 (collagen type I alpha 2 chain)
- PFN1 (profilin 1)
- HSP90AA1 (heat shock protein 90 alpha family class A member 1)
- MXI1 (MAX interactor 1, dimerization protein)
- TNFRSF10B (TNF receptor superfamily member 10b)
- NAMPT (nicotinamide phosphoribosyltransferase)
- IRF2BP2 (interferon regulatory factor 2 binding protein 2)
- VEGFA (vascular endothelial growth factor A)
- NAP1L1 (nucleosome assembly protein 1 like 1)
- FOSL1 (FOS like 1, AP-1 transcription factor subunit)
- NFIX (nuclear factor I X)
- IFITM3 (interferon induced transmembrane protein 3)
- MT1X (metallothionein 1X)
- NUCKS1 (nuclear casein kinase and cyclin dependent kinase substrate 1)
- ANXA2 (annexin A2)
- ITGB1 (integrin subunit beta 1)
- RND3 (Rho family GTPase 3)
- CANX (calnexin)
- MYADM (myeloid associated differentiation marker)
- RPS6 (ribosomal protein S6)
- PABPC1 (poly(A) binding protein cytoplasmic 1)
- TMSB4X (thymosin beta 4 X-linked)
- EGLN1 (egl-9 family hypoxia inducible factor 1)
- EEF2 (eukaryotic translation elongation factor 2)
- DLG1 (discs large MAGUK scaffold protein 1)
- CD99 (CD99 molecule (Xg blood group))
- P4HA2 (prolyl 4-hydroxylase subunit alpha 2)
- PGK1 (phosphoglycerate kinase 1)
- RIOK3 (RIO kinase 3)
- DPYSL3 (dihydropyrimidinase like 3)
- PDIA6 (protein disulfide isomerase family A member 6)
- LGALS1 (galectin 1)
- GNAS (GNAS complex locus)
- IFIT3 (interferon induced protein with tetratricopeptide repeats 3)
- INSIG1 (insulin induced gene 1)
- RNF24 (ring finger protein 24)
- FAM107B (family with sequence similarity 107 member B)
- SEPTIN7 (septin 7)
- HELZ (helicase with zinc finger)
- ZNF292 (zinc finger protein 292)
- YWHAZ (tyrosine 3-monooxygenase/tryptophan 5-monooxygenase activation protein zeta)
- TOP2A (DNA topoisomerase II alpha)
- PLAUR (plasminogen activator, urokinase receptor)
- CLU (clusterin)
- ERC2 (ELKS/RAB6-interacting/CAST family member 2)
- TSC22D2 (TSC22 domain family member 2)
- PNRC1 (proline rich nuclear receptor coactivator 1)
- PCBP2 (poly(rC) binding protein 2)
- BSG (basigin (Ok blood group))
- HSPB1 (heat shock protein family B (small) member 1)
- SEC24A (SEC24 homolog A, COPII component)
- RAI1 (retinoic acid induced 1)
- SLC25A37 (solute carrier family 25 member 37)
- MAP3K2 (mitogen-activated protein kinase kinase kinase 2)
- IRF1 (interferon regulatory factor 1)
- EPAS1 (endothelial PAS domain protein 1)

Gene set: Vismodegib_A-172
Vismodegib perturbation in A-172 cell line (Tahoe Therapeutics)
